Organism: Homo sapiens
Source: Harmonizome dataset LINCS L1000 CMAP Chemical Perturbation Consensus Signatures
Set type: small molecule perturbation
Association: gene-small molecule associations by differential expression of gene following small molecule perturbation
Measurement: gene expression by L1000 assay

Increased expression (211):
LIMK2, RPP38, UBE2J1, GATA6, LNPEP, PAIP2B, UPF2, SQOR, STK38L, CLC, SLC38A2, PPCDC, VAV3, PPM1B, PGAP4, CASP5, PAWR, CNNM1, AGTPBP1, ALAD, PRND, RMND5A, TBC1D9B, EP300, IREB2,
PNOC, ERBB4, MTAP, OVGP1, USP8, LGR4, HOOK1, TEX2, CCNA1, SIRPB1, APC, SCAI, GALNT3, RUNDC3B, STIMATE, ATP11B, MC4R, MKNK2, SLC38A1, LARS1, MTM1, PIP5K1B, P2RX1, RYR2, TNFRSF17,
TRAF3IP3, FNBP1, GLS2, ATF4, NPTN, IZUMO4, MYO3A, KCNB1, HSPA12A, TUT7, TLE4, SLC9A2, AP3D1, HAUS6, MIEF1, TNFRSF11A, PKP2, YTHDC1, RNF103, NARS1, ADAR, AUNIP, PIAS1, CSDC2, ENTREP2,
PTGER3, CDKN2A, PWAR5, USP25, RORA, GPC5, SGMS1, SRY, HSPA2, ADAM10, INTS13, TESK2, CALCB, RGS7, EFCAB14, UBE3A, MINDY2, DAAM1, STAT1, PWWP3A, UNC93A, HTR4, RPUSD2, KBTBD11, RAPGEF5,
FCGR3B, HSPA9, GAD2, DMD, DENND4C, RAPGEF4, AKAP17A, RAB3B, MICAL2, AJAP1, KCNAB2, SKIC3, CELF2, BRCA2, R3HCC1L, FUT8, MACROH2A1, ADGRE3, SLC23A2, KCNN2, PTGDR2, RAB3GAP1, PPP1R14D, MTMR9, PILRB,
PRMT2IP, KANK1, PCDH9, RBM41, NR5A2, CLDN1, ARPP21, ZFAND5, PILRA, ARHGAP26, PCBP3, CCR3, AP4E1, C21orf91, IVD, USP4, SERPINB7, SLC15A3, ORC1, SAP18, WASF3, MPZ, CTNND1, CSF2RB, OR6A2,
HSD3B2, MYH8, AQR, PMAIP1, SH3GL3, FCN1, MZB1, SLC35D1, RSAD2, SCAMP5, ATP8A1, ACSL6, NUP133, SLC6A12, SLC28A3, IL9, FRMPD4, PLS1, HHLA2, SEC63, TNFSF9, CADPS2, HYOU1, NUMB, HOXD1,
LRRC19, EDNRB, TUFT1, OTUD4, ATRNL1, ADAP1, CNKSR2, GPLD1, NTSR2, C2CD2L, IL2RG, PFKFB2, ACSBG1, FANCI, RUNX1T1, KCNA3, SORL1, ZFR, SPIB, SHCBP1, PRUNE2, GALK2, FBXO28, SOS1, CRHBP,
ZBED4, CSPP1, AGPAT5, PROSER1, CDH4, SLITRK3, ADAM2, TSLIG3A, SLC12A1, SEL1L, TCP11

Decreased expression (209):
TIMP1, MDK, CRTAP, C1QL1, COX7A1, PRAF2, TIMM17B, PCOLCE, KAZALD1, RAB13, SPAG7, PRKAG1, MAGED2, CXXC4, ALOX15, DLX6, THNSL2, PEX19, MAP3K6, FBXO40, NDUFB11, MEAF6, CDKAL1, PQBP1, SEMA4F,
POLR2H, BCKDHA, MGP, PMF1, ZNF76, CYTL1, NFU1, POGLUT2, DNALI1, NUP88, NUBP1, HHAT, EIF2B5, MRTFB, PYGO1, SIX2, PDCD2, LAGE3, ID1, VBP1, PPIH, ADCY3, EMP3, GPKOW, CCL19,
PLP2, CIAO2B, DUOX1, WDR13, CRIP1, H2AC13, PPP2R5A, SERPINB6, WNT11, SNTA1, SIX1, AVPR1A, COL13A1, ASB13, PIP4K2B, ELN, DIMT1, ATRAID, ZNF821, CLEC3B, RRP8, KRT13, NELFE, NUDT3, NCBP2,
SPARCL1, ATP6V0A4, CYB561, MAP3K12, KLHL36, PXDC1, PCGF2, ZFHX2, PFDN5, STAT6, GTF2H4, FYN, PSMB3, KRT4, STK39, ECI2, FGD1, TRIP13, CDK16, CUTC, ARHGEF5, UBE2L6, MACROD1, TSR2, WSB2,
DNM1, FAM3A, TIMP2, TMT1A, PDCD6, TMPRSS11D, AIP, TGFB3, HAUS4, TCF25, ACAN, COPZ2, STXBP1, THBS3, EMP1, TCIRG1, RNASE1, DERL2, STATH, TRMT61B, TRIM13, EFEMP1, DIABLO, CLEC10A, ASIC4,
NISCH, FOLR2, CYP2F1, SGSM2, TRPC4AP, PRICKLE3, DDR1, DCTN3, PLTP, HSBP1, METTL9, CACNA1F, CXCR4, GSTO1, VOPP1, PITX1, LYRM9, PCDHGA1, IL27RA, UNC119, FLNC, LYRM1, SDHC, BDH2, POFUT1,
STRA6, ATP6V1F, FZD10, MARCHF1, ADAMTS2, UBL4A, CYP1B1, TSKU, TMEM208, CUEDC2, DCTN5, COQ3, REV3L, UBE2D4, FKBP10, EIF4A1, GADD45G, SHOX, AQP5, CCL21, AQP6, SLC25A24, PRAME, MTHFSD, LSM1,
MSRB2, TNFRSF1B, HLA-DRB6, DDAH2, CLEC2B, TCEA2, ARF5, TAFAZZIN, FLOT2, ACTR1B, SLC7A10, IER3, DPH5, ACTA2, FHOD1, RALGDS, TIMP4, DDR2, KCNC3, TRAPPC2L, PRR14L, SLC25A11, ECH1, ARMCX6, MSX1,
SYNM, MPV17, GZMM, FAM114A1, GFAP, PARL, C1orf54, FBXW4, NFIX

Gene set: BRD-K92632379
